Organism: Homo sapiens
Source: Enrichr library LINCS L1000 Chem Pert
Set type: genes differentially expressed after treatment with a drug or compound
Resource: https://clue.io/

Up-regulated or higher (45):
- ABCA1 (ATP binding cassette subfamily A member 1)
- AHNAK (AHNAK nucleoprotein)
- AKT1 (AKT serine/threonine kinase 1)
- ALDOB (aldolase, fructose-bisphosphate B)
- ANKRA2 (ankyrin repeat family A member 2)
- ANKRD12 (ankyrin repeat domain 12)
- AP1M2 (adaptor related protein complex 1 subunit mu 2)
- ASXL2 (ASXL transcriptional regulator 2)
- ATG9A (autophagy related 9A)
- AZGP1P1 (AZGP1 pseudogene 1)
- BNC2 (basonuclin zinc finger protein 2)
- CAPZA2 (capping actin protein of muscle Z-line subunit alpha 2)
- CASKIN2 (CASK interacting protein 2)
- CASP1 (caspase 1)
- CBFA2T2 (CBFA2/RUNX1 partner transcriptional co-repressor 2)
- CD81 (CD81 molecule)
- CDC40 (cell division cycle 40)
- CDHR1 (cadherin related family member 1)
- CLN3 (CLN3 lysosomal/endosomal transmembrane protein, battenin)
- CREB3L1 (cAMP responsive element binding protein 3 like 1)
- DNAI2 (dynein axonemal intermediate chain 2)
- DNASE1L1 (deoxyribonuclease 1 like 1)
- EBAG9 (estrogen receptor binding site associated antigen 9)
- ELK4 (ETS transcription factor ELK4)
- EP300 (EP300 lysine acetyltransferase)
- ERGIC3 (ERGIC and golgi 3)
- FN1 (fibronectin 1)
- GPX2 (glutathione peroxidase 2)
- HEBP1 (heme binding protein 1)
- HLF (HLF transcription factor, PAR bZIP family member)
- HLTF (helicase like transcription factor)
- HOMER2 (homer scaffold protein 2)
- KBTBD2 (kelch repeat and BTB domain containing 2)
- PCCB (propionyl-CoA carboxylase subunit beta)
- PCMT1 (protein-L-isoaspartate (D-aspartate) O-methyltransferase)
- POLD4 (DNA polymerase delta 4, accessory subunit)
- PTK2B (protein tyrosine kinase 2 beta)
- RBMX (RNA binding motif protein X-linked)
- RBPMS (RNA binding protein, mRNA processing factor)
- SHTN1 (shootin 1)
- SMC1A (structural maintenance of chromosomes 1A)
- SMNDC1 (survival motor neuron domain containing 1)
- SYNGR3 (synaptogyrin 3)
- SZRD1 (SUZ RNA binding domain containing 1)
- TAF1A (TATA-box binding protein associated factor, RNA polymerase I subunit A)

Down-regulated or lower (23):
ACOX1 AP3S2 ARL3 ASPN ATP2A3 ATRX ATXN7L1 AURKA BABAM2 CASP10 DYRK1B EPHB1 FBXO11 GABRA4 GPR161 H2BC8 HFE IMPG1 NOP14-AS1 PSORS1C2 TPI1 TRAPPC6A ZWILCH

Set: CPC008 PC3 24H-ncgc00182388-01-10.0
